Organism: Homo sapiens
Source: Harmonizome dataset LINCS L1000 CMAP Signatures of Differentially Expressed Genes for Small Molecules
Set type: small molecule perturbation
Association: gene-small molecule associations by differential expression of gene following small molecule perturbation
Measurement: gene expression by L1000 assay

Increased expression (164):
1060P11.3, ABCA1, ABCG2, ABHD4, ACTR3, ADM, AHCYL2, AKIRIN1, AKR1B10, AKR1C1, AKR1C2, ANKRD11, ANKRD12, AQP3, ARL4C, ATP1B1, ATP6V1D, C1QB, CA1, CADM1, CALR, CBR3, CCL5, CDA, CDKN1A,
CEMIP, CES1, CITED2, COL6A2, CRABP1, CRCT1, CSRP2, CTSB, CTSL, CXCL13, CYB5R1, CYLD, CYP1A1, DAB2, DKK1, DNAJB1, DNTTIP2, DUSP1, EMC3, EPAS1, EPHX1, FAM117A, FOSL1, FTH1, GABARAPL1,
GABPB1, GADD45A, GAL, GCLC, GCLM, GPM6B, GPX2, HBD, HBEGF, HMOX1, HOXA1, HSPA1A, HSPA5, HSPA6, HSPB8, HTATIP2, IFRD1, IL1R2, INAVA, INSR, JAG1, JMJD6, KCMF1, KCTD5, KDM3A,
KEAP1, KLF4, KPNA6, KRT1, KRT6B, LAMP1, LBH, LPIN1, LRP4, LYPD3, MAFG, MAP1LC3B, MAP2K3, ME1, MICB, MIR22HG, MOSPD1, MSN, MSRB1, NEU1, NPTX2, NQO1, NXF1, ODC1, OPN3,
PDGFA, PERP, PHLDA1, PHLDA2, PI3, PIR, PLIN2, PLPP3, PRDX1, RAB5IF, RGCC, RHOF, RIOK3, RIT1, RND3, RNF10, RNF114, RNF24, RRAGC, S100A7, S100A8, S100A9, S100P, SCPEP1, SDC3,
SDCBP, SERPINI1, SERTAD2, SFN, SH3BGRL3, SLC3A2, SLC7A11, SLPI, SMAD3, SOWAHC, SPAG9, SQSTM1, STK17A, STK38, STX1A, TBX2, TCTA, TDP2, TERF2IP, TMEM158, TMEM45A, TNFRSF1A, TOP1, TPST2, TUBA4A,
TUBB2A, TUBB2B, TUFT1, TXNRD1, UBR4, UCHL1, UGDH, UPP1, VCL, VEGFA, WFS1, YES1, YPEL5, YTHDF1

Decreased expression (158):
NRIP1, SERPINA3, HOXC6, CALML4, IFI44L, PRDX3, POLE2, TNIK, MXRA5, CLDN3, DUT, HEBP1, MSRB2, CA9, EIF5A, MGP, PCLAF, HADH, DEPTOR, IFRD2, VRK1, MCCC2, IFITM3, MACROD1, AMDHD2,
FZD6, COL1A2, DNALI1, DLD, ACLY, SCUBE2, LSM4, FBP1, NPDC1, CDC42, ALOX5, TFPI2, NPM3, CYBA, REG3A, RGS10, FHIT, SERPINA1, AKR7A2, SPARC, ZWINT, MLPH, TSPAN6, DMAC2L, ANP32A,
IFI44, PLCB1, SORL1, LIG1, TLCD3A, LRBA, SYBU, CCN3, HLA-DMB, SPDEF, SOX4, GRIA2, AP1G2, TBC1D9, DNAJC12, DNPH1, CRIP2, SLC27A5, NR2F2, NFIB, AHR, ENO1, WFDC2, HAUS4, SLC4A4,
NREP, KRT19, MUC16, SLC39A6, IGFBP2, DGLUCY, BCAT2, PFKM, TIMELESS, XBP1, PAN2, TIMM9, IFITM2, POLR2E, NHERF1, TFF1, IMPDH2, AGR2, CHMP4A, PRR7, AKT1, TPPP3, IL17RB, TKFC, COL3A1,
LGR5, CCND1, GMDS, CFB, BDH1, ALCAM, YWHAE, NPY1R, EVL, MGMT, HS3ST1, CACNA1D, PSME1, DCPH1, FABP6, MCM7, LYZ, FKBP3, C3, KCTD12, ATP5MC2, AKAP12, TYMS, GALE, APEX1,
CHN2, FKBP10, TFF3, CCNO, ESR1, GALNT7, THBS1, TSPAN8, P4HTM, NBN, SFRP1, GATD3, TRIM22, TSPYL5, PRSS23, RMND1, SLC37A4, IGF1R, FILIP1L, VCAN, LGALS3BP, CTSH, ELOVL6, ZFPM2, REG1A,
PCCB, HSD17B8, TUSC3, CDK4, GSTZ1, ERBB3, IRS1, GATA3

Gene set: BRD-K03736784_-666_MCF7_24.0_h_10.0_um
